Organism: Homo sapiens
Source: CM4AI KOLF21J CRISPRi Gene Perturbation Atlas, Harmonizome

Up-regulated genes (220):
ACER1, ACKR2, ADH1A, AGTPBP1, AK2, APOBEC3H, ARHGEF38, ARLN, ARPC5, ARR3, ART1, ASAH2, ASDURF, ATP5IF1, BAD, BANF2, C16orf54, C17orf113, C1orf167, C6, C7, C9orf152, CATSPER3, CCND3, CD177,
CD33, CD58, CD8A, CDH17, CDKN2A, CEACAM16, CEACAM21, CEBPZOS, CEMP1, CEP135, CFAP97D1, CFB, CFH, CIBAR2, CIMIP2B, CLC, CLDN1, CLDN34, COL19A1, COL6A5, COMMD2, CPLX1, CPLX3, CRYGA, CTXND1,
CUL5, CYP3A4, CYP4F22, DHX8, DIO3, DSG3, ECM1, EDN3, EFCAB5, ELAPOR1, ENTPD8, ESAM, EXTL2, FADS6, FAIM2, FAM13B, FAM153A, FAM90A1, FAXDC2, FOXP3, FOXS1, GALR3, GARIN6, GBP6, GDNF,
GJA5, GJC2, GLRB, GOLGA8J, GPAT2, GRID2IP, GRXCR2, GSTT4, H2BC3, H3-3A, HES7, HGFAC, HP, HSF4, IER3IP1, IL21R, IL2RA, IL9R, IP6K3, ISL1, JADE3, KCNK4, KHDC3L, KNG1, KRTAP5-5,
LAMP3, LCNL1, LDLRAP1, LGALS4, LMX1B, LPGAT1, LUZP4, LY96, LYG2, MAB21L2, MAGED4, MEIOSIN, MKRN3, MLANA, MRC1, MRPS14, MS4A4A, MZB1, NOTCH2NLB, NPIPA8, NPPC, NTM, NXPH3, OAS1, OLFM4,
OR14A2, OR1R1, OR52E5, OR5P3, OR9H1, OSBPL11, PAGE2B, PAX8, PCDHA2, PCDHGA4, PDE6C, PEAK3, PITPNM2, PIWIL3, PKIG, PLGLB1, PNLIPRP1, PNLIPRP2, POLG2, PREPL, PRND, PRRT4, PRSS21, PRSS55, PSMA8,
PSMC5, PSMD4, PSME3IP1, PTH2, PTK6, RAET1E, RAMP3, RBM25, RERGL, RGPD4, RLN1, RNASE9, RNF17, RNF225, RPL11, RPL37A, RPS15, RTCB, RUFY4, S100A5, SACK1B, SCPPPQ1, SEPTIN12, SHOX2, SLA,
SLC17A3, SLC18B1, SLC22A8, SLC35G5, SLC52A1, SNRPD2, SPACA5, SPAG6, SPINK14, SPINK8, SPRR2F, STARD9, SYF2, TAS1R2, TBC1D3B, TBX10, TEX13A, TEX35, TEX36, TEX38, THOC1, THPO, TIGD3, TMEM150B, TMEM170A,
TMIE, TMIGD1, TMPRSS11D, TMPRSS4, TRPV5, TTI2, TUBA3D, UNC93A, USPL1, VAT1, VHLL, VKORC1L1, VTCN1, WFDC10A, XCR1, ZAN, ZC3H11B, ZNF474, ZNF777, ZNF804B

Silenced gene: ACSF3
